Sall4 (DataSet_11_123)
Mus musculus, KnockTF

Method: differential expression after knockdown or knockout of a transcription factor or cofactor; direction is not given

Most changed genes, in the source's order (499):
Smc1b, 5430421F17Rik, Hormad2, Mt4, Gpr171, Arc, F9, Magea5, 4933431G14Rik, Egr2, Tcstv3, Has3, Tex16, Ear1, C730027H18Rik, 6330415B21Rik, Tnnt3, Rps6kl1, Slc39a2, Tmprss13, Ripply2, Slc2a2, Crh, Rhox5, Egr3,
Cd33, Fmr1nb, Nkx6-1, Klrc3, Grin2a, Btnl10, Ces1e, Elfn1, 4930509J09Rik, Cpb1, Birc7, Ceacam14, Sall3, Cyp4a14, Fam221b, Calml4, Vmn1r172, Crygn, Trim40, Gm11544, Ccl22, 4933427I22Rik, Lypd8, Fscn3, 4933406C10Rik,
Lman1l, Fga, Slfn4, Cyp11b2, Gzmk, Gm11696, BC048671, Hyal5, Frmpd1, Gm20754, Defb7, Vsig1, Gzmg, Atp1b4, Asic5, Chat, 4921531P14Rik, Cckar, 4933424G05Rik, Spz1, Slc4a5, Ceacam20, Kcnh5, 6030407O03Rik, Mug1,
Krtap16-1, Kcne2, Or11h4, Muc2, Cpne9, Sh3tc1, Strip2, Nkx2-2, Efhc2, 5530401A14Rik, Magea6, A630012P03Rik, Slc5a8, Gm8579, Elfn2, 1700065D16Rik, 4930568G15Rik, Serpind1, Tph2, Krtap5-3, Ifna1, 4933440M02Rik, Pcdhb7, Ankrd66, Sdr16c5,
Ppil6, Meig1, Lcn12, Hpse2, Gnat1, C1qtnf7, Ugt2b36, 3110045C21Rik, Col9a2, 4930429F24Rik, Cyp1a2, Fezf1, Or6a2, Kcne3, Fgg, Krtap4-1, Soat2, Sh2d1a, Treml4, Tspy-ps, AF067061, Cd163, Sprr2h, 2310034O05Rik, Gm13629,
Dbpht2, Hmx1, Or52a5, Drc2, Cidec, Smim33, AI507597, Gipc3, Spam1, G6pc1, AF067063, 3110039M20Rik, Cidea, Efcab3, Tmem196, Hnf1a, Tac2, Cstad, 4921511C10Rik, Or52n4, Lrrc73, Mgam, Tlr6, Gprc6a, Lrtm2,
Ccdc110, Kif2b, Pla2g2e, Speer8-ps1, Cdk6, Amdhd1, Prl7a2, Gpr15, Vmn1r56, Fam167a, 4930594C11Rik, Myf6, Hoxb13, 2810029C07Rik, Rai2, Miox, Aox4, Dkkl1, Vpreb1a, Pnma1, Spatc1, Ifi202b, Elane, Or52z1, 4932702P03Rik,
Gm6225, Adam21, Unc5d, Fgf8, 4933406G16Rik, Pcdhb8, Ubtfl1, Cytl1, Nlrp4e, Duxf4, Exph5, Gltd3, Zfp429, Ucn, Nr3c2, BC035044, Vtcn1, Siglech, Gm5089, 0610005C13Rik, Krtap19-9b, Rab9b, Ugt2b1, A530053G22Rik, Htr2b,
Serpina7, 4930402K13Rik, Il1rapl2, BC016579, Defb19, Nat3, Slc30a8, Fgf20, Klra1, Ckmt2, Gm2011, Cbln4, Irs3, A730082K24Rik, Bpifa1, Upb1, Ribc2, Fosb, 2900005J15Rik, Hsd17b2, Smcp, Tex36, 8430422H06Rik, Mmp8, 4931403G20Rik,
Gfi1, 4933430H16Rik, Gpr65, Sertad4b, Asb9, Vnn3, Foxs1, Cnga4, Nr1i3, Fhit, Saa4, Lhx8, Ccl12, Hspa1l, Cst11, En1, Foxd2, E330012B07Rik, Vmn1r50, 4732490B19Rik, D930028M14Rik, Agmo, Svopl, A630023P12Rik, Sva,
Dpy19l2, Lmcd1, Gm20611, Exosc6, 4930455H04Rik, Tmt1b, Ccr10, Cyp2c65, Wnt3, Lmod1, Gjb6, Hoxd10, Bmx, Vmn2r84, 2210409D07Rik, Cryba4, Dnase2b, Samd5, Slc26a5, Ghrhr, Vwc2l, Gpr137c, Clec4b1, Adipoq, 1810006J02Rik,
Snph, Amer2, Apoc2, Cdx2, Nlrp5-ps, Igsf23, Casp1, Otog, Lyg1, 4930453L07Rik, Cst8, Wif1, Ern2, Stard8, 4930431P03Rik, Csn1s1, Bco2, Krt35, Fut7, Gabrg1, Lce1m, Lrrtm4, 1700120E14Rik, Islr2, Cd177,
Slc4a10, Ankrd61, Mrgpra1, Lpcat2b, Tcstv2c, Oog3, Hsfy2, Arrdc5, Nppa, Hbb-b2, Syce3, Ctsj, Gja8, Atp1a4, Pabpc2, Tgm5, Arg1, Tnfrsf8, Sectm1a, Gje1, Krt28, 4933407L21Rik, 1700080N15Rik, Sult1c2, Sval2,
Mybpc2, Pdzrn4, Krtap5-2, Gpx5, Igfbp1, Usp17la, Cmya5, Rasgrp3, Iqcf5, Pcp4l1, Tlr8, 1700030C10Rik, Tmem154, Or10d5j, Krt36, Klhl33, Gm5544, Rnaset2a, Lyg2, Ccdc179, Dgkg, Enkur, Grp, Mfap4, Asb12,
Zfp92, Ppm1n, Ptprcap, Lef1, Defb9, Slc9a7, 2300002M23Rik, Dppa3, Slco1a6, 4930480K15Rik, Epha8, Nipsnap3a, Riiad1, Serp2, Ca15, Lce1l, Sult3a1, Pcdhb6, Galnt14, Cdx1, Tm6sf2, Peg3, 4930592I03Rik, Gm14743, 2810429I04Rik,
Tex22, Krtap22-2, Cga, 2310040G24Rik, Gm7444, Golt1a, 1700047M11Rik, Timd5, Gimap6, Or5d18, Ankrd7, Tmem247, Pnma5, Fbxo43, Sox1, Higd1b, Cngb3, Pabpc6, Slc25a41, Cd209g, Prss30, Mybph, Pzp2, Slamf8, Grip2,
Svs4, Cypt12, Ereg, Igtp, Hbb-y, Krtap5-4, 3830403N18Rik, Prl, Klk1b5, Cyp27b1, 1700056E22Rik, Smco1, Omt2a, A230056P14Rik, Gm19990, Kcnc2, Sohlh1, Pla2g7, Hesx1, Or4e5, Kcnh7, Spink10, Itgb4, Ccr3, S100b,
Fam47c, Coxfa4l3, Tlr1, Il21r, Vmn1r25, Pramel7, Chst3, Padi3, Slc15a3, Plac1, Akr1c14, Ifna11, Ifng, Krtdap, Cdx4, Tnf, Mmp7, Tex12, Cpz, Flt3, Wfdc2, Cldnd2, Pdc, 1700085C21Rik, Glra2,
Npy5r, Rab19, S100a14, Morc2b, Hcst, 4930447N08Rik, Gsx1, 4933402J15Rik, Tlr13, Tmem63c, Wnt2b, Krt82, Slc9a2, Zfp352, A330009N23Rik, Tcf21, Nkx2-1, Acot5, Prob1, Lrit2, BB283400, Dner, Gpr179, Dnase1l3, Nhlh1,
Adh6a, Hs3st4, 1700006F04Rik, Kif27, Tktl2, Spesp1, Mbl2, Plin4, Pkp1, Samt3, Avp, Pah, 1700013H16Rik, Palmd, Rhcg, Pcdhb10, Bpifb9b, Tmprss3, Fcer1a, Fndc9, Cyp2j13, Mptx1, 1110015O18Rik, Eya2
